AA-31-NO26_1uM
Homo sapiens, Harmonizome dataset NIBR DRUG-seq U2OS MoA Box Gene Expression Profiles

Dose=1uM, Carbamazepine, Sodium Channel Blockers targeting SCN5A, SCN10A (Novartis, 2554)

Link: https://pubchem.ncbi.nlm.nih.gov/compound/2554
Set type: drug perturbation
Association: gene-drug perturbation associations by differential expression of gene following drug perturbation
Measurement: gene expression by RNA-seq

Increased expression (4):
- S100A10 (S100 calcium binding protein A10)
- GAPDH (glyceraldehyde-3-phosphate dehydrogenase)
- APRT (adenine phosphoribosyltransferase)
- DCXR (dicarbonyl and L-xylulose reductase)

Decreased expression (2):
- DIAPH1 (diaphanous related formin 1)
- TMEM14B (transmembrane protein 14B)
